# GSE41203 B6.g7-NonObeseDiab 6Wks Mm Chip Islets

Organism: Homo sapiens
Source: Enrichr library Diabetes Perturbations GEO 2022
Set type: genes differentially expressed in disease samples or models against controls
Resource: https://appyters.maayanlab.cloud/#/Gene_Expression_T2D_Signatures

Down-regulated or lower (179):
ADRA2A, AKAP13, ALPK1, ANGPTL7, ARHGAP36, ASPN, ATP2A3, BACE2, BIRC5, C4B, CACNA1A, CACNA1C, CATSPER2, CBLN4, CCDC190, CCDC68, CCL5, CCNA2, CCNB1, CCNB2, CCR2, CDHR1, CENPE, CENPF, CEP55,
CERKL, CHD7, CHN2, CISH, CLCN6, CNNM1, CNOT8, CNTFR, CNTN1, CROT, CRYBA2, CSMD2, CTRC, CXCL10, CXCL9, DACH1, DAPP1, DCX, DISP2, ECT2, ELOVL2, EML5, ENO2, ENPP2, EPM2A,
EYA1, FAM107A, FAM163A, FBXL2, FHOD3, FKBP1B, FMN1, G6PC2, GABBR2, GBP2, GBP3, GBP4, GBP5, GCNT1, GDAP2, GLRX, GPR158, GREB1, GRIN1, HADH, HEPACAM2, HMMR, ICA1L, IL1R1, IL1R2,
INPP4B, INSRR, ITIH1, ITIH4, KANSL1, KBTBD6, KCNK16, KCNRG, KIF12, KLHL32, KLHL33, LUZP2, LYPLAL1, MADD, MASP2, MGAM, MIA, MIMS2, MKI67, MYL9, MYO3A, MYO9A, NCOA7, NEFH, NNT,
NOXA1, NPEPL1, NPR1, NPY, NQO1, NTRK2, NUF2, NUP93, OAS2, OGDHL, OLFM4, P2RY6, PAPSS2, PDE5A, PDGFRL, PDLIM4, PEG3, PFKFB2, PGLYRP1, PGM2L1, PHACTR1, PIANP, PLA2G2F, PLAC8, PPP1R1A,
PPP1R3B, PRC1, PRKD1, PRLR, PRSS3, PSMC3IP, PYROXD2, RARRES1, RBP7, REG3A, RET, RGS4, RHOBTB1, RIMBP2, RNF225, RTKN2, SCG5, SCN1B, SCN9A, SGCB, SLC25A27, SLC26A1, SLC2A2, SLC30A8, SLC38A4,
SLC39A8, SLC40A1, SLC41A3, SPAG1, SPARC, SPOCK1, ST6GALNAC5, STXBP1, SYTL4, TGFBI, TIFA, TMEM130, TMEM229B, TMEM45A, TMIGD3, TMOD2, TMPRSS4, TOP2A, TOX3, TRDN, TRNP1, TTC28, UCN3, UNC80, VDR,
VSNL1, VTN, ZBP1, ZDHHC22

Study: GSE41203
